Set: CPC013 PC3 6H-BRD-K80786583-10.0
Species: Homo sapiens
Database: Enrichr library LINCS L1000 Chem Pert
Set type: genes differentially expressed after treatment with a drug or compound
Resource: https://clue.io/

Up-regulated or higher (68):
ABCD3, ADCY2, ADH5, AKAP13, AMZ2, ANP32A, AP2S1, APOE, ARHGEF3, ASRGL1, ATP1A1, ATP6V1E1, B3GALT4, BRD3OS, C2CD5, C5, CASKIN2, CASP10, CAT, CCL25, CD81, CDH3, CDHR1, CEP76, CLN3,
COL8A2, COTL1, CPD, CROCC, CXCL11, CYP2W1, DCAF10, DOCK9, EMC7, EN1, ERLIN1, ESR1, FBXL12, GRID2, GYS1, HNF4G, IFNA2, JUN, LAP3, LRPAP1, MAIP1, MNAT1, MOCS2, NABP1, NOS3,
NOTCH1, NPEPL1, NRP2, PAX4, PHKB, PKLR, PLCE1, PLSCR2, PTK2B, REEP4, RPA1, SLC27A3, SLC29A1, SMNDC1, SMYD3, SNCA, SPPL2B, UBE2C

Down-regulated or lower (23):
- ACRV1 (acrosomal vesicle protein 1)
- ANKRA2 (ankyrin repeat family A member 2)
- ARHGAP33 (Rho GTPase activating protein 33)
- ATG12 (autophagy related 12)
- BABAM2 (BRISC and BRCA1 A complex member 2)
- CCDC33 (coiled-coil domain containing 33)
- CDC42 (cell division cycle 42)
- COL2A1 (collagen type II alpha 1 chain)
- COPB2 (coat protein complex I subunit beta 2)
- CUL4B (cullin 4B)
- CYP2A7 (cytochrome P450 family 2 subfamily A member 7)
- EPB41L1 (erythrocyte membrane protein band 4.1 like 1)
- HBB (hemoglobin subunit beta)
- HNRNPH2 (heterogeneous nuclear ribonucleoprotein H2)
- LPGAT1 (lysophosphatidylglycerol acyltransferase 1)
- MTCL1 (microtubule crosslinking factor 1)
- NPBWR2 (neuropeptides B and W receptor 2)
- PGRMC1 (progesterone receptor membrane component 1)
- SEC61A2 (SEC61 translocon subunit alpha 2)
- SKP1 (S-phase kinase associated protein 1)
- SNTB2 (syntrophin beta 2)
- YRDC (yrdC N6-threonylcarbamoyltransferase domain containing)
- ZNF232 (zinc finger protein 232)
